Silenced gene: MSTO1
Species: Homo sapiens
Database: CM4AI KOLF21J CRISPRi Gene Perturbation Atlas, Harmonizome

Up-regulated genes (109):
JAZF1, BBS10, SERBP1, THAP2, NPDC1, TRMT13, GRIK3, ERC2, SACK1E, HIF1A, HMGB2, ZNF35, SNN, KIFAP3, ZNF621, VSIG1, PITPNM1, LHCGR, LAT2, BCAN, CD2AP, ARL6IP1, IGFBP3, KRTDAP, C8orf58,
KBTBD4, GOLGA2, G3BP2, TPCN2, DYDC2, FGF14, PIK3AP1, DGCR2, PDLIM7, ECSCR, TBX19, ALOX12B, LHX1, IQANK1, SNCAIP, VPS16, ABL1, MAP4K3, ZNF470, ERBB2, DMRTA1, AMER1, E2F4, ZNF439, MPPED2,
SNX33, CCDC60, DNAJC27, TMEM196, ANGPTL1, ERV3-1-ZNF117, ZNF701, GNB3, KIF9, NALCN, ZNF276, PACRG, ZNF865, ITGA3, GULP1, RANBP10, TANGO2, UNC5C, TAF2, EGF, BFSP1, UBA3, ALKBH6, CHM, HCK,
ZFYVE16, RINL, ABITRAM, SH3RF2, RASEF, CLVS1, RRM2B, CPED1, ARK2C, TAF1C, ACADVL, MAP1LC3A, LRTM1, LURAP1, ENPP5, ISOC2, ACSL6, LRSAM1, PEX11B, METTL21A, GSTM4, OR3A2, ZNF425, AHRR, DXO,
ONECUT2, ASCL5, MTRF1, PTCHD4, SEMA3C, FSTL1, RNF128, KCNE3, NTN4
